Organism: Homo sapiens
Source: Harmonizome dataset LINCS L1000 CMAP Signatures of Differentially Expressed Genes for Small Molecules
Set type: small molecule perturbation
Association: gene-small molecule associations by differential expression of gene following small molecule perturbation
Measurement: gene expression by L1000 assay

Increased expression (95):
1060P11.3, ABCC3, ADGRG2, AKAP8L, ALDOA, ANKRD10, AREG, BEX3, BIRC3, BTG2, CCN1, CCN2, CD55, CD59, CDIPT, CDKN1A, CEMIP2, CHGB, COL11A1, COL15A1, CTSL, CXCL2, DEGS1, DNAJB2, DNAJC6,
DPP4, DUSP5, FGG, GATA3, GBP2, GFUS, GOLGA8A, GOLM1, H1-2, H2AC6, H2BC12, H2BC12L, H2BC5, HSPA1A, HTATIP2, IDS, IFI44, IFI6, INHBB, IRF7, MIR22HG, MMP7, MT1E, MX2, NEBL,
NKAIN1, OPTN, OSBPL10, OSR2, P4HTM, PCSK6, PDZK1IP1, PEG10, PIK3R3, POSTN, PPBP, PPIC, QPCT, RFX5, RGCC, RRAS2, SCGB2A2, SDC4, SEMA3C, SHC1, SLC12A2, SLC1A1, SLC2A3, SLC6A8, SNAI2,
SOD2, SPINK2, ST6GALNAC5, STC1, STOM, SVIL, TBX3, TFAP2B, TIMP3, TNFRSF10B, TOP1, TPD52, TPP1, TSC22D1, UFM1, VCL, WDR45, XIST, YPEL5, ZNF91

Decreased expression (94):
BDH1, ITGAE, IMPA2, MYCL, WEE1, ATAD2, ADISSP, ESRP1, PSRC1, SPTBN1, SORL1, RPS4Y1, PHGDH, S100A6, ZIC1, CLC, POLE2, LMNB1, H2AX, GINS2, LMO4, HMGB2, NAP1L1, AUTS2, SLC75A1,
CDKN2C, CIT, CSTA, LIG1, PBX2, TYMS, CDCA4, ANP32A, H4C3, BIRC5, USP1, KIF20A, HNRNPA0, CEP55, YKT6, IGL, PLK1, BCHE, COTL1, ZWINT, LOC100505650, NREP, CALR, IGKC, GINS1,
MATN2, KIF14, MLANA, TOP2A, CXCL12, MCM5, TUBB, PSAT1, KANK1, PCNA, TSPYL5, TMPO, SLC4A4, LDHB, GPX3, C7, RFC5, CCNF, KIF15, DCK, HAL, PDLIM1, RAD54B, IL1RN, FABP7,
DOK5, DDX3Y, FHL1, SMC4, ELANE, PPP1R1A, MRPL19, FGFR3, STMN1, GLDC, SERPINB2, TMEM47, MELK, CDK1, CCNA2, THYN1, LAMP5, APOBEC3B, LBR

Gene set: BRD-K37764012_PF-3758309_MCF7_24_h_0.04_um
